AC-97-KP88_1uM
Homo sapiens, Harmonizome dataset NIBR DRUG-seq U2OS MoA Box Gene Expression Profiles

Dose=1uM, 3-(6-(6-Methoxypyridin-3-ylamino)-2-morpholinopyrimidin-4-yl)phenol, Phosphatidylinositol 3-Kinase alpha (PI3Kalpha) Inhibitors;Phosphatidylinositol 3-Kinase delta (PI3Kdelta) Inhibitors targeting PIK3CA, PIK3CD (Novartis, 50908894)

Link: https://pubchem.ncbi.nlm.nih.gov/compound/50908894
Set type: drug perturbation
Association: gene-drug perturbation associations by differential expression of gene following drug perturbation
Measurement: gene expression by RNA-seq

Increased expression (36):
- RPL32 (ribosomal protein L32)
- CKLF (chemokine like factor)
- SSC4D (scavenger receptor cysteine rich family member with 4 domains)
- FBXW5 (F-box and WD repeat domain containing 5)
- CTSA (cathepsin A)
- HSPB1 (heat shock protein family B (small) member 1)
- NNMT (nicotinamide N-methyltransferase)
- GRN (granulin precursor)
- CST3 (cystatin C)
- TAGLN (transgelin)
- NPC2 (NPC intracellular cholesterol transporter 2)
- RERGL (RERG like)
- C19orf33 (chromosome 19 open reading frame 33)
- SRP14 (signal recognition particle 14)
- BUD31 (BUD31 spliceosome associated protein)
- RPL31 (ribosomal protein L31)
- RPS5 (ribosomal protein S5)
- EIF3G (eukaryotic translation initiation factor 3 subunit G)
- RPL28 (ribosomal protein L28)
- MYO15B (myosin XVB)
- PPDPF (pancreatic progenitor cell differentiation and proliferation factor)
- PHPT1 (phosphohistidine phosphatase 1)
- TNNI3 (troponin I3, cardiac type)
- SNX8 (sorting nexin 8)
- VAT1 (vesicle amine transport 1)
- NAA10 (N-alpha-acetyltransferase 10, NatA catalytic subunit)
- RPLP0 (ribosomal protein lateral stalk subunit P0)
- BLVRB (biliverdin reductase B)
- RPL18A (ribosomal protein L18a)
- PINK1 (PTEN induced kinase 1)
- TIMP1 (TIMP metallopeptidase inhibitor 1)
- FRMPD4 (FERM and PDZ domain containing 4)
- RPS18 (ribosomal protein S18)
- LAMTOR4 (late endosomal/lysosomal adaptor, MAPK and MTOR activator 4)
- ELOB (elongin B)
- GPX4 (glutathione peroxidase 4)

Decreased expression (64):
- PPT2 (palmitoyl-protein thioesterase 2)
- TOMM70 (translocase of outer mitochondrial membrane 70)
- PGK1 (phosphoglycerate kinase 1)
- PLEKHG2 (pleckstrin homology and RhoGEF domain containing G2)
- TRIAP1 (TP53 regulated inhibitor of apoptosis 1)
- STAT2 (signal transducer and activator of transcription 2)
- DHRS2 (dehydrogenase/reductase 2)
- JPT1 (Jupiter microtubule associated homolog 1)
- SERPINH1 (serpin family H member 1)
- YBX3 (Y-box binding protein 3)
- AKIRIN1 (akirin 1)
- GNG12 (G protein subunit gamma 12)
- EIF4G2 (eukaryotic translation initiation factor 4 gamma 2)
- BRD8 (bromodomain containing 8)
- TPI1 (triosephosphate isomerase 1)
- DDIT4 (DNA damage inducible transcript 4)
- S100A10 (S100 calcium binding protein A10)
- TIMM17A (translocase of inner mitochondrial membrane 17A)
- YBX1 (Y-box binding protein 1)
- XPO1 (exportin 1)
- CBX5 (chromobox 5)
- RNMT (RNA guanine-7 methyltransferase)
- AP1S2 (adaptor related protein complex 1 subunit sigma 2)
- NR1D1 (nuclear receptor subfamily 1 group D member 1)
- DNAJC9 (DnaJ heat shock protein family (Hsp40) member C9)
- CHD8 (chromodomain helicase DNA binding protein 8)
- VCP (valosin containing protein)
- PHGDH (phosphoglycerate dehydrogenase)
- GLS2 (glutaminase 2)
- OBSCN (obscurin, cytoskeletal calmodulin and titin-interacting RhoGEF)
- PPP1CC (protein phosphatase 1 catalytic subunit gamma)
- MED8 (mediator complex subunit 8)
- PCBP1 (poly(rC) binding protein 1)
- RAN (RAN, member RAS oncogene family)
- MTMR2 (myotubularin related protein 2)
- HNRNPDL (heterogeneous nuclear ribonucleoprotein D like)
- POLR1A (RNA polymerase I subunit A)
- YWHAE (tyrosine 3-monooxygenase/tryptophan 5-monooxygenase activation protein epsilon)
- HNRNPD (heterogeneous nuclear ribonucleoprotein D)
- POLG2 (DNA polymerase gamma 2, accessory subunit)
- MORF4L1 (mortality factor 4 like 1)
- NDC1 (NDC1 transmembrane nucleoporin)
- WDR45B (WD repeat domain 45B)
- CAP1 (cyclase associated actin cytoskeleton regulatory protein 1)
- CDCA3 (cell division cycle associated 3)
- CAPZA1 (capping actin protein of muscle Z-line subunit alpha 1)
- RBM3 (RNA binding motif protein 3)
- IPO11 (importin 11)
- DNAJC5 (DnaJ heat shock protein family (Hsp40) member C5)
- FYTTD1 (forty-two-three domain containing 1)
- MED10 (mediator complex subunit 10)
- HNRNPAB (heterogeneous nuclear ribonucleoprotein A/B)
- TOR1AIP2 (torsin 1A interacting protein 2)
- DHX36 (DEAH-box helicase 36)
- RPRD1B (regulation of nuclear pre-mRNA domain containing 1B)
- HDGF (heparin binding growth factor)
- TINF2 (TERF1 interacting nuclear factor 2)
- NDRG1 (N-myc downstream regulated 1)
- ST3GAL5 (ST3 beta-galactoside alpha-2,3-sialyltransferase 5)
- COTL1 (coactosin like F-actin binding protein 1)
- PSMA1 (proteasome 20S subunit alpha 1)
- GSTT2 (glutathione S-transferase theta 2 (gene/pseudogene))
- MARCKSL1 (MARCKS like 1)
- GLRX5 (glutaredoxin 5)
